Gene set: CPC006 NCIH596 6H-sb 225002-11.1
Species: Homo sapiens
Database: Enrichr library LINCS L1000 Chem Pert
Set type: genes differentially expressed after treatment with a drug or compound
Resource: https://clue.io/

Up-regulated or higher (98):
- ARHGAP25 (Rho GTPase activating protein 25)
- C1orf35 (chromosome 1 open reading frame 35)
- CLDN15 (claudin 15)
- RC3H2 (ring finger and CCCH-type domains 2)
- CLCA2 (chloride channel accessory 2)
- DUSP3 (dual specificity phosphatase 3)
- HOMER2 (homer scaffold protein 2)
- OR7C1 (olfactory receptor family 7 subfamily C member 1)
- ZNHIT3 (zinc finger HIT-type containing 3)
- CCDC15 (coiled-coil domain containing 15)
- ARIH1 (ariadne RBR E3 ubiquitin protein ligase 1)
- OGT (O-linked N-acetylglucosamine (GlcNAc) transferase)
- FERMT2 (FERM domain containing kindlin 2)
- MAP1A (microtubule associated protein 1A)
- APBA1 (amyloid beta precursor protein binding family A member 1)
- CPN2 (carboxypeptidase N subunit 2)
- ASCL1 (achaete-scute family bHLH transcription factor 1)
- MTMR7 (myotubularin related protein 7)
- HNRNPH2 (heterogeneous nuclear ribonucleoprotein H2)
- CDK10 (cyclin dependent kinase 10)
- CTBP2 (C-terminal binding protein 2)
- MAP2K2 (mitogen-activated protein kinase kinase 2)
- TMT1A (thiol methyltransferase 1A)
- NBR1 (NBR1 autophagy cargo receptor)
- LOC100505960
- ERG (ETS transcription factor ERG)
- KPNA6 (karyopherin subunit alpha 6)
- ATXN2L (ataxin 2 like)
- BMAL1 (basic helix-loop-helix ARNT like 1)
- CORO1A (coronin 1A)
- CDK13 (cyclin dependent kinase 13)
- EAF2 (ELL associated factor 2)
- RREB1 (ras responsive element binding protein 1)
- GNG5 (G protein subunit gamma 5)
- DYRK1A (dual specificity tyrosine phosphorylation regulated kinase 1A)
- RAB3GAP2 (RAB3 GTPase activating non-catalytic protein subunit 2)
- MARCKS (myristoylated alanine rich protein kinase C substrate)
- AKR1B1 (aldo-keto reductase family 1 member B)
- CCR1 (C-C motif chemokine receptor 1)
- BID (BH3 interacting domain death agonist)
- DNAJB4 (DnaJ heat shock protein family (Hsp40) member B4)
- ZNF287 (zinc finger protein 287)
- MTCL1 (microtubule crosslinking factor 1)
- ZNF586 (zinc finger protein 586)
- CSNK1G2 (casein kinase 1 gamma 2)
- SLC14A2 (solute carrier family 14 member 2)
- ASAP2 (ArfGAP with SH3 domain, ankyrin repeat and PH domain 2)
- MEIS3P1 (Meis homeobox 3 pseudogene 1)
- RFX1 (regulatory factor X1)
- PANK3 (pantothenate kinase 3)
- OPRM1 (opioid receptor mu 1)
- MST1R (macrophage stimulating 1 receptor)
- PTPRA (protein tyrosine phosphatase receptor type A)
- CDK1 (cyclin dependent kinase 1)
- ADGRE5 (adhesion G protein-coupled receptor E5)
- LAMB4 (laminin subunit beta 4)
- COPZ2 (coat protein complex I subunit zeta 2)
- CREBZF (CREB/ATF bZIP transcription factor)
- SLC38A7 (solute carrier family 38 member 7)
- TCERG1 (transcription elongation regulator 1)
- MTMR8 (myotubularin related protein 8)
- ATP2B2 (ATPase plasma membrane Ca2+ transporting 2)
- ZNF365 (zinc finger protein 365)
- NCR3 (natural cytotoxicity triggering receptor 3)
- DMWD (DM1 locus, WD repeat containing)
- CEP76 (centrosomal protein 76)
- KRT10 (keratin 10)
- BMP10 (bone morphogenetic protein 10)
- ATP5ME (ATP synthase membrane subunit e)
- ZNF468 (zinc finger protein 468)
- BAG3 (BAG cochaperone 3)
- CRIPT (CXXC repeat containing interactor of PDZ3 domain)
- KAZALD1 (Kazal type serine peptidase inhibitor domain 1)
- LDLR (low density lipoprotein receptor)
- LAX1 (lymphocyte transmembrane adaptor 1)
- KPNB1 (karyopherin subunit beta 1)
- CCR9 (C-C motif chemokine receptor 9)
- TM4SF1 (transmembrane 4 L six family member 1)
- GFAP (glial fibrillary acidic protein)
- EZH1 (enhancer of zeste 1 polycomb repressive complex 2 subunit)
- ECHDC1 (ethylmalonyl-CoA decarboxylase 1)
- CYP51A1 (cytochrome P450 family 51 subfamily A member 1)
- CNOT6 (CCR4-NOT transcription complex subunit 6)
- TNFRSF4 (TNF receptor superfamily member 4)
- SLC26A1 (solute carrier family 26 member 1)
- ERBB3 (erb-b2 receptor tyrosine kinase 3)
- CAPN10 (calpain 10)
- CLEC1B (C-type lectin domain family 1 member B)
- EPOR (erythropoietin receptor)
- CAV1 (caveolin 1)
- FAM149B1 (family with sequence similarity 149 member B1)
- BCL2 (BCL2 apoptosis regulator)
- EMX1 (empty spiracles homeobox 1)
- ECEL1 (endothelin converting enzyme like 1)
- NXT1 (nuclear transport factor 2 like export factor 1)
- AQP1 (aquaporin 1 (Colton blood group))
- CARTPT (CART prepropeptide)
- H4C4 (H4 clustered histone 4)

Down-regulated or lower (79):
- BNC2 (basonuclin zinc finger protein 2)
- KLHL22 (kelch like family member 22)
- VCL (vinculin)
- C6orf120 (chromosome 6 open reading frame 120)
- DIAPH2-AS1 (DIAPH2 antisense RNA 1)
- NR3C2 (nuclear receptor subfamily 3 group C member 2)
- AKR1C1 (aldo-keto reductase family 1 member C1)
- FN1 (fibronectin 1)
- ADH5 (alcohol dehydrogenase 5 (class III), chi polypeptide)
- EPS8 (EGFR pathway substrate 8, signaling adaptor)
- SOS2 (SOS Ras/Rho guanine nucleotide exchange factor 2)
- ISL1 (ISL LIM homeobox 1)
- NR3C1 (nuclear receptor subfamily 3 group C member 1)
- WWOX (WW domain containing oxidoreductase)
- ST3GAL6 (ST3 beta-galactoside alpha-2,3-sialyltransferase 6)
- FBLN2 (fibulin 2)
- PMP22 (peripheral myelin protein 22)
- CLEC7A (C-type lectin domain containing 7A)
- ID4 (inhibitor of DNA binding 4)
- TMEM161A (transmembrane protein 161A)
- MACF1 (microtubule actin crosslinking factor 1)
- PNLIPRP2 (pancreatic lipase related protein 2 (gene/pseudogene))
- ATXN7L1 (ataxin 7 like 1)
- RARB (retinoic acid receptor beta)
- NRG1 (neuregulin 1)
- EHMT1 (euchromatic histone lysine methyltransferase 1)
- ISYNA1 (inositol-3-phosphate synthase 1)
- LYRM1 (LYR motif containing 1)
- CCL5 (C-C motif chemokine ligand 5)
- BCKDK (branched chain keto acid dehydrogenase kinase)
- APC2 (APC regulator of Wnt signaling pathway 2)
- PTK2B (protein tyrosine kinase 2 beta)
- ARHGAP26 (Rho GTPase activating protein 26)
- ARID1A (AT-rich interaction domain 1A)
- BAZ2A (bromodomain adjacent to zinc finger domain 2A)
- FAM182B (family with sequence similarity 182 member B)
- FAM184A (family with sequence similarity 184 member A)
- RPIA (ribose 5-phosphate isomerase A)
- ADD3 (adducin 3)
- EIF3M (eukaryotic translation initiation factor 3 subunit M)
- PMPCA (peptidase, mitochondrial processing subunit alpha)
- DOCK6 (dedicator of cytokinesis 6)
- TIMCC (TIM double twin CX3C motif chaperone)
- ATXN1 (ataxin 1)
- FGA (fibrinogen alpha chain)
- UBE3C (ubiquitin protein ligase E3C)
- ZC3H7B (zinc finger CCCH-type containing 7B)
- NPBWR2 (neuropeptides B and W receptor 2)
- FAM135A (family with sequence similarity 135 member A)
- PHC1 (polyhomeotic homolog 1)
- CLOCK (clock circadian regulator)
- EIF5A (eukaryotic translation initiation factor 5A)
- EGFR (epidermal growth factor receptor)
- NCKAP1 (NCK associated protein 1)
- DPF2 (double PHD fingers 2)
- CTTN (cortactin)
- IGLV6-57 (immunoglobulin lambda variable 6-57)
- QARS
- HHEX (hematopoietically expressed homeobox)
- ATP6V0C (ATPase H+ transporting V0 subunit c)
- CASKIN2 (CASK interacting protein 2)
- DGCR6L (DiGeorge syndrome critical region gene 6 like)
- NPRL3 (NPR3 like, GATOR1 complex subunit)
- RAB11FIP2 (RAB11 family interacting protein 2)
- RADX (RPA1 related single stranded DNA binding protein, X-linked)
- TLCD3A (TLC domain containing 3A)
- TOMM70 (translocase of outer mitochondrial membrane 70)
- ADRA1A (adrenoceptor alpha 1A)
- NR2F6 (nuclear receptor subfamily 2 group F member 6)
- RAB11B (RAB11B, member RAS oncogene family)
- TRMT5 (tRNA methyltransferase 5)
- API5 (apoptosis inhibitor 5)
- CLTA (clathrin light chain A)
- ITGB3 (integrin subunit beta 3)
- DCAF8 (DDB1 and CUL4 associated factor 8)
- YME1L1 (YME1 like 1 ATPase)
- CLEC4A (C-type lectin domain family 4 member A)
- KANSL1L (KAT8 regulatory NSL complex subunit 1 like)
- PRDX6 (peroxiredoxin 6)
